Organism: Homo sapiens
Source: Harmonizome dataset Tahoe Therapeutics Tahoe 100M Perturbation Atlas
Set type: drug perturbation
Association: gene-drug perturbation associations by differential expression of gene following drug perturbation
Measurement: gene expression by RNA-seq

Increased expression (100):
- PLEC (plectin)
- MYH9 (myosin heavy chain 9)
- EEF2 (eukaryotic translation elongation factor 2)
- DCBLD2 (discoidin, CUB and LCCL domain containing 2)
- KRT18 (keratin 18)
- NKD1 (NKD inhibitor of Wnt signaling pathway 1)
- SLC2A1 (solute carrier family 2 member 1)
- NFAT5 (nuclear factor of activated T cells 5)
- NAV2 (neuron navigator 2)
- SLC2A3 (solute carrier family 2 member 3)
- HUWE1 (HECT, UBA and WWE domain containing E3 ubiquitin protein ligase 1)
- KRT8 (keratin 8)
- MACF1 (microtubule actin crosslinking factor 1)
- PTPRN2 (protein tyrosine phosphatase receptor type N2)
- ITGA6 (integrin subunit alpha 6)
- EZR (ezrin)
- PABPC1 (poly(A) binding protein cytoplasmic 1)
- ANXA2 (annexin A2)
- HNRNPA1 (heterogeneous nuclear ribonucleoprotein A1)
- ESYT2 (extended synaptotagmin 2)
- MGAT5 (alpha-1,6-mannosylglycoprotein 6-beta-N-acetylglucosaminyltransferase)
- EFNB2 (ephrin B2)
- ITPRID2 (ITPR interacting domain containing 2)
- NONO (non-POU domain containing octamer binding)
- HDAC4 (histone deacetylase 4)
- FLNB (filamin B)
- LMO7 (LIM domain 7)
- FLNA (filamin A)
- ANLN (anillin, actin binding protein)
- DST (dystonin)
- SPTBN1 (spectrin beta, non-erythrocytic 1)
- PDGFA (platelet derived growth factor subunit A)
- GBE1 (1,4-alpha-glucan branching enzyme 1)
- RPL3 (ribosomal protein L3)
- FYN (FYN proto-oncogene, Src family tyrosine kinase)
- ASAP2 (ArfGAP with SH3 domain, ankyrin repeat and PH domain 2)
- USP9X (ubiquitin specific peptidase 9 X-linked)
- AKAP12 (A-kinase anchoring protein 12)
- ASPH (aspartate beta-hydroxylase)
- ERRFI1 (ERBB receptor feedback inhibitor 1)
- CDH13 (cadherin 13)
- SEPTIN9 (septin 9)
- ACTN1 (actinin alpha 1)
- MED13 (mediator complex subunit 13)
- EEF1A1 (eukaryotic translation elongation factor 1 alpha 1)
- PPFIBP1 (PPFIB scaffold protein 1)
- BHLHE40 (basic helix-loop-helix family member e40)
- SPATA13 (spermatogenesis associated 13)
- HSPA8 (heat shock protein family A (Hsp70) member 8)
- MSN (moesin)
- DSPP (dentin sialophosphoprotein)
- CSNK1A1 (casein kinase 1 alpha 1)
- HIVEP2 (HIVEP zinc finger 2)
- SF3B1 (splicing factor 3b subunit 1)
- DYNC1H1 (dynein cytoplasmic 1 heavy chain 1)
- ARHGEF12 (Rho guanine nucleotide exchange factor 12)
- ATXN1 (ataxin 1)
- ROBO2 (roundabout guidance receptor 2)
- BIRC6 (baculoviral IAP repeat containing 6)
- UBA6 (ubiquitin like modifier activating enzyme 6)
- BCL2L1 (BCL2 like 1)
- IGF2BP2 (insulin like growth factor 2 mRNA binding protein 2)
- ETNK1 (ethanolamine kinase 1)
- TBC1D8 (TBC1 domain family member 8)
- NUMA1 (nuclear mitotic apparatus protein 1)
- EGR1 (early growth response 1)
- TRIO (trio Rho guanine nucleotide exchange factor)
- VMP1 (vacuole membrane protein 1)
- HELZ (helicase with zinc finger)
- EIF4B (eukaryotic translation initiation factor 4B)
- COPA (coat protein complex I subunit alpha)
- FNIP1 (folliculin interacting protein 1)
- LRCH1 (leucine rich repeats and calponin homology domain containing 1)
- KIZ (kizuna centrosomal protein)
- JAG1 (jagged canonical Notch ligand 1)
- NUP58 (nucleoporin 58)
- TBC1D22A (TBC1 domain family member 22A)
- PPP6R3 (protein phosphatase 6 regulatory subunit 3)
- DDX17 (DEAD-box helicase 17)
- SPTAN1 (spectrin alpha, non-erythrocytic 1)
- MAML2 (mastermind like transcriptional coactivator 2)
- SMAD3 (SMAD family member 3)
- TPM3 (tropomyosin 3)
- AFDN (afadin, adherens junction formation factor)
- UBR4 (ubiquitin protein ligase E3 component n-recognin 4)
- WNK1 (WNK lysine deficient protein kinase 1)
- P4HA1 (prolyl 4-hydroxylase subunit alpha 1)
- SET (SET nuclear proto-oncogene)
- SEC31A (SEC31 homolog A, COPII component)
- PRPF8 (pre-mRNA processing factor 8)
- P4HB (prolyl 4-hydroxylase subunit beta)
- SETD5 (SET domain containing 5)
- ANO1 (anoctamin 1)
- RAD23B (RAD23 nucleotide excision repair protein B)
- USP34 (ubiquitin specific peptidase 34)
- DSCAM (DS cell adhesion molecule)
- AKAP13 (A-kinase anchoring protein 13)
- KMT2C (lysine methyltransferase 2C)
- RICTOR (RPTOR independent companion of MTOR complex 2)
- KMT2D (lysine methyltransferase 2D)

Decreased expression (100):
GAPDH TMSB10 RPL35A RPS6 TPT1 RPLP1 RPS19 RPLP2 PTMA RPS24 MT2A HSP90AA1 RPL26 RPL23 RPL12 RPS13 RPS3 RPS8 RPL31 RPL37A RPL19 RPS23 RPL32 RPL9 VIM
RPS27A RPL5 RPL11 RPL34 RPS25 RPS21 RPL36 RPS29 RPL36A FTL RPL37 RPS12 RPS16 RPL28 RPS14 RPL27A RPS11 RPL7A RPL38 RPL13A RPS4X RPS20 RPS5 RPS15 RPL35
HMGB1 RPL7 YWHAB RPL8 RPS17 RPL18 MYL12B HMGA1 RPL27 SOX4 EIF1 DEK EIF5B RPL10A IER3 H3-3B TUBA1B SLC25A5 NAP1L1 UBB S100A6 SMC4 GNAS RPL30 CCND1
RPS27 RPL39 PDE4D UQCRB ITPR2 RPLP0 CHCHD2 ATP5F1E ACTG1 NUCKS1 SEC61G NACA ENO1 HSPD1 CALM1 PFN1 KHDRBS1 RPS10 RPL17-C18orf32 UBA52 MYL12A RPL4 RBM25 HSPA5 RPL21

Gene list: Cyclosporin A_SW480
Cyclosporin A perturbation in SW480 cell line (Tahoe Therapeutics)
